Gallic acid_LOX-IMVI
Homo sapiens, Harmonizome dataset Tahoe Therapeutics Tahoe 100M Perturbation Atlas

Gallic acid perturbation in LOX-IMVI cell line (Tahoe Therapeutics)

Set type: drug perturbation
Association: gene-drug perturbation associations by differential expression of gene following drug perturbation
Measurement: gene expression by RNA-seq

Increased expression (100):
AKAP12 ASPH EFNA5 EXT1 MCL1 AHNAK ERRFI1 RPS12 ITGA6 HSP90AA1 ENO1 EEF2 NALF1 MSN RPS3 MYO10 PTPRG PCBP2 EIF4B MYH9 ACTG1 PBX3 KIAA1549L RPL3 TXNIP
POTEF BNIP3 RPL23 PRKG1 HSPA8 NPM1 APLP2 HNRNPA1 PABPC1 MAP4K4 SDCCAG8 MACF1 DNAJC5 IMMP2L DST PTPRD LIMCH1 TPM3 PKM LSAMP PPFIBP1 HIVEP2 RPL4 FMNL2 PPP1R15A
ENO2 SAMD3 RPL37A MYL6 FAT1 MARCHF4 EEF1A1 DOCK4 PPP3CA SET SFPQ JARID2 DYNC1H1 RPS2 KCNMA1 PITPNC1 MT2A IGF2BP2 LDHA BZW1 PLEC KCNQ5 SPATS2 HMGA2 EIF4A1
RUNX1 ZNF638 RPS17 USP34 SIPA1L3 SERPINE1 AGAP1 TLN1 RASSF8 TRIO EIF4G2 RPL27 ITPR2 UBA6 SPATS2L SLC2A3 LIMA1 P4HA1 HSP90AB1 HIPK2 MGAT5 SAMD4A ITGA2 MAP2K1 OGT

Decreased expression (100):
- GAPDH (glyceraldehyde-3-phosphate dehydrogenase)
- HSP90B1 (heat shock protein 90 beta family member 1)
- HSPA5 (heat shock protein family A (Hsp70) member 5)
- KDM3A (lysine demethylase 3A)
- LOC112694756 (uncharaterized LOC112694756)
- RAD21 (RAD21 cohesin complex component)
- RPS6 (ribosomal protein S6)
- VCL (vinculin)
- WSB1 (WD repeat and SOCS box containing 1)
- NEDD4L (NEDD4 like E3 ubiquitin protein ligase)
- DTNA (dystrobrevin alpha)
- ERO1A (endoplasmic reticulum oxidoreductase 1 alpha)
- SPAG9 (sperm associated antigen 9)
- RTN4 (reticulon 4)
- PTCHD4 (patched domain containing 4)
- H1-0 (H1.0 linker histone)
- ZFAND3 (zinc finger AN1-type containing 3)
- UBR5 (ubiquitin protein ligase E3 component n-recognin 5)
- MCTP1 (multiple C2 and transmembrane domain containing 1)
- NUP58 (nucleoporin 58)
- GNAS (GNAS complex locus)
- RPS24 (ribosomal protein S24)
- TSC22D2 (TSC22 domain family member 2)
- RBM39 (RNA binding motif protein 39)
- SMURF2 (SMAD specific E3 ubiquitin protein ligase 2)
- RAB1A (RAB1A, member RAS oncogene family)
- TMSB10 (thymosin beta 10)
- EIF1 (eukaryotic translation initiation factor 1)
- CFAP251 (cilia and flagella associated protein 251)
- AP2B1 (adaptor related protein complex 2 subunit beta 1)
- NF1 (neurofibromin 1)
- MARCHF6 (membrane associated ring-CH-type finger 6)
- NABP1 (nucleic acid binding protein 1)
- WDR45B (WD repeat domain 45B)
- POLR2A (RNA polymerase II subunit A)
- TPT1 (tumor protein, translationally-controlled 1)
- RLF (RLF zinc finger)
- YBX3 (Y-box binding protein 3)
- ARPC2 (actin related protein 2/3 complex subunit 2)
- CALM1 (calmodulin 1)
- OSMR (oncostatin M receptor)
- QKI (QKI, KH domain containing RNA binding)
- EIF3E (eukaryotic translation initiation factor 3 subunit E)
- RPL8 (ribosomal protein L8)
- CANX (calnexin)
- BTG1 (BTG anti-proliferation factor 1)
- GPC6 (glypican 6)
- PSMD14 (proteasome 26S subunit, non-ATPase 14)
- ARID4B (AT-rich interaction domain 4B)
- FBXO11 (F-box protein 11)
- HMGA1 (high mobility group AT-hook 1)
- MAP3K2 (mitogen-activated protein kinase kinase kinase 2)
- CNOT2 (CCR4-NOT transcription complex subunit 2)
- FNDC3B (fibronectin type III domain containing 3B)
- PPP1CC (protein phosphatase 1 catalytic subunit gamma)
- CXCL8 (C-X-C motif chemokine ligand 8)
- TAF1D (TATA-box binding protein associated factor, RNA polymerase I subunit D)
- RPL35A (ribosomal protein L35a)
- KYNU (kynureninase)
- VDAC1 (voltage dependent anion channel 1)
- RAB7A (RAB7A, member RAS oncogene family)
- ARL6IP1 (ARL6 interacting reticulophagy regulator 1)
- IER3 (immediate early response 3)
- PNISR (PNN interacting serine and arginine rich protein)
- NUFIP2 (nuclear FMR1 interacting protein 2)
- CD109 (CD109 molecule)
- SCD (stearoyl-CoA desaturase)
- BRIP1 (BRCA1 interacting DNA helicase 1)
- TMEM263 (transmembrane protein 263)
- FUS (FUS DNA/RNA binding protein)
- ZNF217 (zinc finger protein 217)
- RPL32 (ribosomal protein L32)
- RABGEF1 (RAB guanine nucleotide exchange factor 1)
- PAN3 (poly(A) specific ribonuclease subunit PAN3)
- RAB3GAP1 (RAB3 GTPase activating protein catalytic subunit 1)
- EIF3H (eukaryotic translation initiation factor 3 subunit H)
- NPR2 (natriuretic peptide receptor 2)
- LTN1 (listerin E3 ubiquitin protein ligase 1)
- TMEM123 (transmembrane protein 123)
- RPL34 (ribosomal protein L34)
- MON2 (MON2 regulator of endosome-to-Golgi trafficking)
- HLA-E (major histocompatibility complex, class I, E)
- HNRNPH1 (heterogeneous nuclear ribonucleoprotein H1)
- ARF1 (ARF GTPase 1)
- NAMPT (nicotinamide phosphoribosyltransferase)
- WAC (WW domain containing adaptor with coiled-coil)
- GLS2 (glutaminase 2)
- MKLN1 (muskelin 1)
- PPP2R3A (protein phosphatase 2 regulatory subunit B''alpha)
- WDR43 (WD repeat domain 43)
- PIBF1 (progesterone immunomodulatory binding factor 1)
- TFRC (transferrin receptor)
- ZNF207 (zinc finger protein 207)
- AP3B1 (adaptor related protein complex 3 subunit beta 1)
- GLIPR1 (GLI pathogenesis related 1)
- SEPTIN7 (septin 7)
- TEX10 (testis expressed 10)
- PDE4D (phosphodiesterase 4D)
- ARID2 (AT-rich interaction domain 2)
- DLG1 (discs large MAGUK scaffold protein 1)
